Silenced gene: IVNS1ABP
Species: Homo sapiens
Database: CM4AI KOLF21J CRISPRi Gene Perturbation Atlas, Harmonizome

Up-regulated genes (235):
ABCA13, ABCA8, ABRA, ACKR1, ACKR3, ACOT11, ACR, ADGRA1, AGR2, ALDH3B2, AMDHD1, ANKFY1, ANKRD13D, ANKRD30A, ANKS1B, AOC3, APBA3, APOD, ARL14EPL, ARMC8, ART1, ASB9, ASZ1, AVP, AVPR1B,
B3GALT2, BCAP29, BDP1, BICDL1, BPIFB1, C13orf46, C1orf105, C2CD5, C8orf48, CABCOCO1, CAND2, CASQ1, CCDC83, CCL15, CCND3, CD274, CD96, CEACAM20, CEP57L1, CFHR5, CFI, CHRDL2, CHRM4, CIMAP1D, CLEC18B,
CLEC3A, COL28A1, COX7A1, CPSF4L, CRYBB2, CRYGB, CST4, CTNNA1, CTRC, CTXN2, CTXND1, CUL4A, CX3CL1, CYP2W1, CYP4B1, DAPL1, DDTL, DEFB108B, DGCR6, DHDDS, DHRS4L2, DPPA3, DQX1, DUOX1, EDN3,
EOMES, EPB42, ERICH6, ERVFRD-1, EYA4, F7, FAM216B, FBXL17, FCER1G, GALNTL5, GAS2L2, GATA2, GBA1, GBP4, GJA3, GJB3, GJD2, GLIPR2, GLYAT, GMFG, GNB1, GNPAT, GOLGA7B, GOLGA8H, GPM6B,
GPR26, GPT, GRK1, GSG1L2, H3C3, HAVCR1, HELT, HES3, HPN, HPS3, HPX, HS2ST1, IL12RB1, ITSN2, KCNA6, KCNA7, KCNK4, KGD4, KIAA1755, KLHL1, KLHL33, LCN12, LCN9, LCT, LOC112694756,
LRP4, LRRN4CL, LTB, LTF, LYRM2, MAGEA3, MCTP1, MDFIC2, MMRN1, MORN5, MRLN, MSH2, MUC17, MUS81, MYADML2, MYO16, MYO1G, MYOZ2, NAP1L5, NIPA2, NLRP1, NLRP6, NOTCH3, NR4A3, NR5A1,
NTRK2, OPRD1, OR1L6, OR51A7, PARP14, PC, PIWIL1, PKDCC, PLEKHA1, PLG, PLN, PNLDC1, PPBP, PPY, PRIM2, PRODH, PROX2, PRR35, PRR4, PRSS36, RAB7B, RAET1E, RALGDS, RASGEF1A, RBM27,
RBP4, RHOXF2, RMC1, ROPN1L, RSPH10B, SAA4, SAG, SAMD15, SCG2, SCGB3A1, SELL, SH2D6, SLC39A5, SMIM43, SNAP47, SPATS1, SPMIP7, ST18, SYTL4, TACSTD2, TAS2R3, TBC1D26, TBXA2R, TCAP, TEKT1,
TEKT2, TESMIN, THAP8, TICRR, TIMM29, TMEM176B, TMEM202, TMEM271, TMPRSS12, TMPRSS15, TPD52, TRIM74, TRPV5, TTC24, TYSND1, UNC13C, UNC13D, UNK, USP42, VAX2, VWA3A, WAC, WDR87, WDR93, WNT16,
WT1, ZC2HC1B, ZC3H12D, ZNF275, ZNF556, ZNF648, ZNF66, ZNF699, ZNF879, ZNF91
